Metronidazole-1500 mg/kg in Water-Rat-Liver-1d
Rattus norvegicus, Enrichr library DrugMatrix

Set type: genes differentially expressed in rat or human cells and tissues after a compound
Resource: https://ntp.niehs.nih.gov/drugmatrix/

Up-regulated or higher (304):
Serping1, Hsd17b10, Tmed2, Nlgn2, Ugt2b15, Rpl23, Ntmt1, Cebpa, Fabp1, Prdx1, Ephx2, Pbld1, Lrpprc, Gclm, Rab5if, Ak2, Psma2, Ampd1, Tnf, Ugdh, Bst1, Sult2a1, Rpl32, Osgin1, Hhex,
Pdcd2, Ndfip1, Herpud1, Cyp1a2, Sds, Fads1, Cyp7a1, Polr1c, Uso1, Cyp2c6, Atp5mf, Azgp1, Alas1, Asgr1, Gsta2, Maf1, Tram1, Txndc12, Apoa1, RGD1565157, Fth1, Npy, Prkar2b, Pdia4, Myef2,
Hmgb1, SULT1C1, Tacr1, Adh4, Eif3h, Inhbe, Apoc1, Vcan, Ece1, Cyp3a23-3a1, Popdc2, Slc39a8, Hrg, Lactb2, LOC120102456, Tmem150a, Stbd1, Rbp1, Irf7, Stac3, Bsn, Jade1, Cdv3l1, Nqo1, Tgoln2,
LOC690768, Hspa8, Dph3, Coq3, Tprg1l, Ywhag, Dusp11, Cenpi, Flt1, Slc46a1, Ebp, Ahcy, Srsf5, Serpina10, Sephs2, Rcl1, Gnpnat1, Babam2, Ccdc92, Fahd1, Aadat, Hsd17b2, Psmb3, Cfi, Map2k5,
Hypk, Ndst2, C4bpa, Ephx1, Erlin1, Tmem14c, Adora3, Decr1, Fmo5, Cyp51, Cnn3, Uqcrh, Tspan3, Ces1e, Snrnp25, Klf15, Tcp1, Zfp260, Crot, Eef1b2, RT1-Da, RGD1561181, Lipc, Rps7-ps20, Hnrnpm,
Rpsa, Selenof, Tmem97, Psma5, Mbl1, Hspb8, Fgb, Rfc1, Ppp4r3a, Slc31a1, Rpl35a, Fxyd2, Rabepk, Clk4, Slc22a1, Fmnl2, Bcap31, Fabp7, Acly, Ung, Glyatl2, Glrx3, Aox1, Pon2, Eif2s2,
Cpn1, Lgals8, Prim2, Gsr, Ugp2, Akr1d1, C5h1orf50, Hao2, Rpl39, Phb2, Papss2, Cdh1, RGD1564906, Cxcl12, Timm10b, Ctbs, Snrpel1, Polr2f, Pnp, Spcs3, Cyp3a18, Oas1k, Rps17, Ppm1a, Psmb7,
Cox10, Nsdhl, Yrdc, Usp18, B3GNT1, Hmgcr, Actl6a, Commd5, Acadm, Sod1, Tars1, Cabs1, Glod5, Ilk, Psme1, Abcc2, Rab11a, Tm9sf2, Msmo1, Id2, Rpl29, Apoa5, Rps5, Exosc4, Sorbs2,
2510039O18Rikl, Hspa5, Amfr, Ifrd1, RGD1565889, Mtus1, Plaat3, Fgf9, Cyb5a, Tbca, Cyp2e1, Plg, Lcat, Irf9, Rps3a, Tat, Pgrmc1, Cltc, Baat, Tbce, Npy2r, Akr1c14, Sdc2, Adm, UGT1A6,
Cyp3a9, Slc38a2, Cmbl, Icam1, Fbln5, Ppcs, C4bpb, Hmgcs1, Cyp8b1, Cyp4f6, Alad, Ace, Stmp1, Psmb4, Sult1a1, Mrpl50, Hacl1, Cct2, Rida, Rpl10, Klkb1, Dffa, Zc3h15-ps3, Hdip1, Nit2,
Acox1, Spp2, Ftcd, Eci3, Pah, Acaa1b, Depp1, Serpina3m, Tpsb2, Nedd8, Inmt, Timcc, Sc5d, Tsku, Idi1, Slc9a1, Hp, Dhtkd1, Mtarc2, Eif4a1, Psmd5, Calm2, Fetub, Rps8, Mvd,
Tmed9, As3mt, Upb1, Hrh3, Os9, Rack1, Dpyd, Retsat, Gstm1, Gsta3, Vtn, Chmp5, Ang, Cept1, Anapc11, Ces1c, Ctsh, Ltap1, Fh, Hadhb, Gch1, Brk1, Hmga2, Isca2, Fdft1, Ttn,
Grpel1, Cox7b, Apoa2

Down-regulated or lower (296):
Abcb11, Abhd8, Abi1, Acaa2, Acadl, Acads, Acadvl, Acat1, Acox2, Acp2, Acsl1, Acta2, Acy1, Adh1c, Adi1, Adipor2, Adtrp, Akr1a1, Alb, Anapc5, Apoe, Araf, Arf5, Arhgef19, Arl6ip5,
Arl8b, Asic3, Atp5f1d, Atp5mc1, Atp5mc3, Atp5pb, Atp6ap2, Avpr1a, Bckdhb, Bkgd, Bmal1, Bsg, C13h1orf115, C1qb, C1qbp, C9, Ca3, Camk1, Carhsp1, Cavin3, Ccl6, Cd1d1, Cd74, Cdc42, Cdc50a,
Cdo1, Ceacam9, Cela1, Cideb, Clcn1, Clec4f, Clpx, Clu, Coa5, Copb2, Cops9, Cpne3, Creg1, Csrp1, Cstb, Cth, Ctsl, Cul3, Cxxc5, Cycs, Cyp2c22, Cyp2f4, Ddc, Ddx6, Dexi,
Dgat2, Dhrs1, Dpys, Echs1, Egfr, Emc10, Erp29, Esd, Ethe1, F10, Fah, Fasn, Fbxo9, Fcna, Fkbp11, Fmo1, Fundc1, G0s2, G6pc1, Gadd45gip1, Gamt, Gbe1, Gc, Gcgr, Gckr,
Gda, Ghdc, Gnb1, Gnmt, Gpha2, Gstt3, Hadh, Hal, Hcfc1r1, Hmgn1, HSD3B, Hspb3, Iah1, Ibsp, Immt, Itih3, Kank1, Katnbl1, Kcna2, Kgd4, Khk, Kmt2b, Kynu, Lage3, Lamp2,
Lamtor2, Laptm4b, Ldha, Ldhal1, Lhpp, Lias, Lman1, LOC120101643, LOC679725, LOC685548, Lrp1, Lrpap1, Lsr, Macrod1, Maob, Mat1a, Mcee, Mgmt, Mgst1, Mif, Mpc1, Mpnd, Mpp1, Mrfap1, Mrpl10,
Mrpl16, Mrps12, Mrps16, Mrps24, Mrps25, Mrps35, Mrps5, Mrps7, Msrb1, Mtarc1, Mtch2, Mterf4, Myadm, Myd88, Ncln, Ndufa5, Ndufb10, Ndufb11, Ndufb5, Ndufb8, Ndufs7, Nfatc4, Nipsnap1, Nipsnap3a, Nme2,
Nnt, Nrbp2, Nrep, Nt5e, Orm1, Osbpl9, Otc, P4hb, Pabir1, Parp16, Pccb, Pck1, Pecr, Peli1, Pemt, Perp, Pfkfb1, Pgap6, Pgk1, Pigr, Pklr, Plau, Plbd2, Plpp3, Pmvk,
Pnrc1, Polr2g, Pon1, Ppa1, Ppp1r3c, Prdx4, Proc, Prodh1, Prph, Psma6, Psmg1, Ptgr1, Pttg1ip, Pxmp2, Pxmp4, Ran, Rarres2, RGD1563521, Rhog, Rnase4, Rnf10, Rnf19a, Rnf8, Rpl10a, Rpl12,
Rpl18, Rpl6, Rps10, Rps11, Rps15, Rps19, Rps20, Rps6, Rrp7a, S100a16, S100b, Scp2, Sdhb, Selenop, Selenow, Serf2, Serp1, Serpina3c, Serpina3n, Serpini2, Sert1, Shmt2, Sigmar1, Slc22a18, Slc34a2,
Slc37a4, Slc40a1, Slc6a13, Smad5, Snw1, Sparc, Srd5a1, Srsf11, Ssr2, Stat3, Stt3b, Tagln2, Taldo1, Tfrc, Timm13, Timm8a1, Tln2, Tmed7, Tmem147, Tmem176a, Tmem205, Tmem53, Trap1, Trnt1, Tsc22d1,
Tsen34, Tspan31, Ttc1, Ttc13, Tubb4b, Txnip, Ube2z, Ubl3, Ubl4a, Uqcc2, Vamp4, Vkorc1, Vps29, Vps51, Wbp1l, Wbp2, Wfdc2, Xylb, Yipf1, Zfp36l1, Znrf1
